CRCGN014_HEPG2_24H:C16
Homo sapiens, Harmonizome dataset Carcinogenome Chemical Perturbation Carcinogenicity Signatures

trans-cinnamaldehyde 40.4 um perturbation at 24 h in HEPG2 (Carcinogenome)

Set type: small molecule perturbation
Association: gene-small molecule perturbation associations by differential expression of gene following small molecule perturbation
Measurement: gene expression by L1000 assay

Increased expression (23):
MYLK, CIAO3, TATDN2, TIAM1, UBQLN2, ADRB2, ZNF589, LOC122526780, SRC, LCN2, C2CD2, NOTCH1, IKBKE, RPP38, IKZF1, GARRE1, KIF20A, PKN1, STIMATE, NPDC1, SATB1, KDM5D, SFTPB

Decreased expression (11):
LDHD, GOLT1B, HAT1, CD320, SLC35F2, TM9SF3, ZNF586, ST6GALNAC2, CTNND1, ATP6V1D, FIS1
